# Androstanolone 10635 human GSE7868 sample 3410

Organism: Homo sapiens
Source: Enrichr library Drug Perturbations from GEO
Set type: genes differentially expressed after treatment with a drug or compound
Resource: http://www.ncbi.nlm.nih.gov/geo/

Up-regulated or higher (322):
PRUNE2, TMEFF2, HMGCR, ARHGEF26, ACTR3, REPS2, LOC727751, PNMA1, FBXW11, SUPT5H, TSPYL4, SC5D, PLPP1, NDRG1, PRDX6, PABPC3, CENPN, LINC00520, CIB1, RPS29, RPL38, ADRB2, ENOPH1, ARFGAP3, PDIA5,
MAP7D1, SERP1, THRB, ERRFI1, RPL21, SDCBP, GANAB, H2AZ1, NBPF15, UBC, ISCU, HEBP2, SEMA3C, HINT1, QARS, WSB2, CLN5, EDEM3, SLC41A1, RPL18AP3, ZBTB16, DSP, GPR158, RYBP, ZDHHC20,
ATP6V1F, VDAC2, TM9SF3, RPL9, RPL26, AMD1, SNAI2, F2RL1, PSMD8, PLPP6, FAM43A, RPS25, CAMKK2, GLUD1, SAT1, RASSF3, MME, YWHAE, ARF4, APPBP2, TJP1, DHCR24, EFNA3, SCOC, SPON2,
DUXAP10, IRS2, SEC24B, DSG2, LPAR3, MT-ND4, MAOA, AUH, GDF15, HMGXB3, NOTCH2NLA, TIPARP, SLC25A33, NBPF10, ZBTB10, PPP3CA, NAT1, CD274, MRPL20, SLC4A4, KLK3, SELENOF, SOX4, B2M, FTL,
RBBP7, GNG10, STK39, CSNK1A1, ZMIZ1, RPS13, FXR2, ADAM9, MYCBP2, NBPF20, C15orf61, PTGFR, CYFIP1, EHF, HOXC6, KIAA1191, ACACA, MTCH1, SMN2, UQCRQ, JAG1, SLC35F2, PLK2, ZNF217, GOLPH3,
NCKAP1, RTN4, HMGN2, ALDH1A3, RPL7A, PHF6, MBOAT2, ACSL3, CALR, PPP2R1A, SPHAR, UHRF2, RAB4A, FAM13A, SLC2A12, KCNN2, SORD, TSC22D1, DEGS1, TM2D2, TPD52, NBPF11, PMEPA1, PTMAP5, MAFB,
ECH1, GRHL2, ELL2, SGK1, MEAF6, C1orf116, NUDT2, RPS2, PLPP5, BTG1, VAMP3, IDH1, ELOVL7, LRIG1, FAM53C, FBXO38, NME1-NME2, RPSA, MZT2A, SELENOP, RHOA, RPS20, AIDA, YWHAQ, FBXO28,
KLK4, NKX3-1, C19orf48P, RPL29, CS, MCCC2, ADAMTS1, ARFGEF3, FNBP1L, SMCO4, C6orf62, ATOSA, RPS27, ARL5A, RHOU, KLK2, ANKH, CLDN8, TMEM14C, CCNG1, PRR15L, RPS11, UAP1, GLRX2, FAM174B,
HES6, RPS5, ELOVL5, PGM2, ARG2, BRD2, CFL1, ODC1, GOT2, ATXN2, LAMC1, NCAPD3, BROX, SLC38A2, USP10, FKBP5, ITGAV, FAT1, GUCY1A1, TNFRSF10B, SLC39A10, RNF167, RPL34, RPS3, NEDD4L,
ACADM, AR, RPS3A, CLGN, ENDOD1, PPP1CB, ATMIN, NFKBIA, RPL35, TTC8, UBE2R2, FBXL3, MAP1B, VEGFA, MPC2, RPL15, RDH11, TEX2, RPS8, ATP5F1B, TMPRSS2, ABCC4, LIMCH1, LCP1, GOLGA2P7,
SIGMAR1, NACA4P, MT-ND6, UBE2G1, ZNG1A, RLN2, PEX10, RPS23, RAMAC, PARG, COX7A2, TNFAIP8, JUN, NHERF1, SLC39A6, PMAIP1, RAB6A, CYB5A, CD2AP, C19orf53, TBPL1, DUXAP9, SLC25A5, RLIM, RPL30,
KEAP1, THUMPD1, ECI2, FZD5, RLN1, SLC45A3, HOMER2, SRSF8, MRPL32, ALDH3A2, SGPP1, VCL, RPL22L1, SHROOM3, STEAP2, H2BC12, RPLP0, MORF4, MAPK6, SLC19A2, P4HB, MRFAP1, ABCC1, HERPUD1, RPS26,
MT-CO3, ABHD2, CDK2AP1, RAB8A, DNM1L, MTMR9, CKB, ADD3, PABPC1, SKP1, SRP14, NBPF14, GCNT1, EEF2K, CEBPD, PIK3AP1, FYRD1, LOC728825, DBI, USP9Y, LIFR, ADNP

Down-regulated or lower (278):
AARS1, ACKR3, ACP3, ACSL1, AHSA1, AIMP2, ALDH9A1, ANKRD20A9P, APP, ARL6IP5, ATF4, ATIC, ATP1B1, ATP2B1, ATP2B1-AS1, ATP5ME, ATP5MK, ATP5PD, BAMBI, BARD1, BCAP31, BCHE, BEX3, BLCAP, CALM2,
CAMK2N1, CAPNS1, CCDC51, CCDC92, CCNG2, CCT2, CCT6A, CCT7, CD63, CD81, CD82, CDH1, CDK8, CHCHD10, CITED2, CLDN7, CNBP, CSTB, CXXC5, CYB561A3, DAD1, DANCR, DAP3, DCAF6, DCXR,
DDC, DDIT4, DDX47, DHRS13, DNAJA1, DYNLL1, EDF1, EEF1A2, EEF2, EIF2S2, EIF4A1, EIF4B, EIF4EBP1, EIF4H, EPCAM, ERGIC1, ERP29, F8A1, FADS2, FOLH1, FTH1, GABARAPL2, GAGE12I, GAGE3, GARS1,
GASK1B, GATA2, GDI2, GGCT, GNL3, GOLPH3L, GPX4, GRB10, GRB2, GRINA, GTF2E1, GUSBP15, H2BC21, HACD3, HACL1, HMGN3, HNRNPA1L2, HNRNPA3, HOXB13, HSP90AA1, HSPA1B, HSPB1, IARS2, IER2, IFITM3,
IMPDH2, INTS8, IRF2BPL, IRX3, JAGN1, JTB, KARS1, KDM6A, KIF5B, KLHL12, KLHL21, KPNB1, LDHA, LDHB, LINC01003, LITAF, LOC100129361, LOC339352, LRRN1, LSM1, LTA4H, MACIR, MAGEA3, MAGED1, MAPK1IP1L,
MARVELD2, MCL1, MDH2, MEA1, MFSD1, MGST2, MID1IP1, MIF, MMADHC, MOAP1, MORC3, MRPL3, MRPL33, MRPL36, MRPL58, MT-CO1, MT-CO2, MT-ND2, MT-ND3, MT1HL1, MYH10, NACA, NAP1L1, NAT10, NDUFA1,
NDUFA3, NDUFC2, NDUFS5, NDUFV2, NEDD8, NET1, NETO1, NFE2L1, NME1, NME7, NONO, NPM1, NPTN, NSMCE1, NUCB2, NUDT4, NUPR1, OPRK1, OSR2, OST4, PARP1, PEG3, PET100, PFDN2, PFKM,
PFN1, PGRMC2, PIK3R1, PIK3R3, PITX1, PKIB, PKM, PLA2G2A, PMPCB, PPA1, PPDPF, PPIB, PRAC1, PSAP, PSAT1, PSMA1, PSMA4, PSMB5, PSMC1, PSMC5, PTDSS1, PTGES3, PTPRO, PURA, RAB25,
RAB5IF, RAN, RARS1, REXO2, RNF145, RPL11, RPL13AP6, RPL23, RPL23A, RPL27, RPL35A, RPL36, RPL36A, RPL7L1, RPLP1, RPS14P3, RPS18, RPS28, RPS9, RTL6, RTRAF, RUVBL1, SDC4, SEC11A, SETP4,
SGMS1, SHISA5, SKIC8, SLC25A3, SLC25A6, SLC37A3, SLIRP, SNHG16, SNHG32, SPCS1, SPINT2, SRXN1, ST3GAL1, STARD7, STEAP1, STUB1, SUSD6, TAF7, TCEAL4, TIMM21, TLCD1, TM2D3, TM9SF2, TMA7, TMBIM1,
TMEM138, TMEM147, TMEM14A, TMEM205, TMEM38B, TMEM69, TOB1, TP53INP1, TRIM68, TRMT10C, TUSC1, TXNIP, UBP1, UBQLN2, UQCRFS1, UQCRH, USP11, VASP, VBP1, WDR83OS, XBP1, YAP1, YBX1, YTHDF2, ZBTB43,
ZIC2, ZMPSTE24, ZNF580

Study: GSE7868
